Gene set: LJP006 HT29 24H-mitoxantrone-10
Species: Homo sapiens
Database: Enrichr library LINCS L1000 Chem Pert
Set type: genes differentially expressed after treatment with a drug or compound
Resource: https://clue.io/

Up-regulated or higher (98):
STC1, CTSL, NTS, LARS1, TXNIP, CIRBP, ISYNA1, ACKR3, CD48, TIMP3, DACH1, SEL1L3, TSPAN13, ITPR3, CTSK, ASCL1, HMGN1, ATP6V0B, IGFBP7, GUSBP3, SPARC, MNAT1, CXCR4, BACE2, RIDA,
DCTD, MDFIC, ATP2B1, SCP2, PTP4A2, P4HA1, TSPAN31, TMEM14B, IFITM1, HPRT1, SLC26A2, LEF1, SERPINF1, ADK, APLP2, CFD, TSPAN7, NENF, GPX3, RBP1, STAT1, ME2, FOLR1, EIF5A, DYNLT3,
WFDC2, MCUR1, CCN1, BEX3, MAGEA3, CADM1, SELENOW, TCF7, ENOSF1, NCK2, ACAA1, CES1, BANK1, PRAME, COL11A1, GGH, IFT57, SDC2, CLU, CCN2, IFI27, LEPR, WSB1, SERPINA5, ADAMTS1,
PROS1, SNHG32, MT1F, ADD3, PFKM, MFAP2, TPGS2, FZD6, IFI6, SCGB1A1, WIF1, ADI1, ALCAM, DHRS2, FGFR3, ECM1, CTSS, CYB5R1, NPIPB3, ODC1, FLRT2, TUSC3, ASAH1

Down-regulated or lower (80):
ADM, ADNP, AKR1B10, ATP1B1, AZGP1, BBOX1, CA12, CALML5, CAMK2N1, CCNA2, CD200, CD58, CX3CR1, DNAJB1, DUSP5, FBL, FCGBP, FMO5, GATA2, GNAS, H1-0, H2AX, HOPX, HOXA5, HOXB2,
HOXB6, HPGD, HSPA6, HSPA8, HSPH1, IER2, IGHM, IGL, IMP3, JMJD6, JUND, KANK1, KRT18, MAFF, MAPK6, MYC, NET1, NFKBIA, NNMT, NOP56, NRIP1, NUP62, PCNA, PDZK1IP1, PHF20,
PIP4K2B, PLN, PUF60, RAB4A, RGS2, RNF139, SCAND1, SERPINB5, SLC38A2, SLCO4A1, SMAD3, SPINK1, SPRY2, SUV39H1, TACSTD2, TAF5, TES, TIPARP, TM4SF1, TMEM97, TNFRSF11B, TRIM2, TXLNA, WEE1, XBP1,
XIST, YTHDF1, ZBTB16, ZFP36L1, ZFP36L2
